Organism: Homo sapiens
Source: Harmonizome dataset LINCS L1000 CMAP Chemical Perturbation Consensus Signatures
Set type: small molecule perturbation
Association: gene-small molecule associations by differential expression of gene following small molecule perturbation
Measurement: gene expression by L1000 assay

Increased expression (59):
ETV1, IDH2, SOSTDC1, RSPH6A, ZNF331, PROM1, SPDEF, MTA1, SLC22A14, DSCAM, PAK6, NR4A2, DCHS2, AQP2, SYNGR1, CEACAM4, THNSL2, LINC01565, VIPR2, FANCC, U2SURP, OTUD4, TOR1AIP1, UMOD, PROP1,
RIMS2, OLIG2, TEX13B, PTBP2, ZDHHC6, TNFSF18, TMEM45A, WSCD2, CNGA1, SPART, KIAA0753, PKP4, KYAT1, PDE1B, TXNDC9, NLGN3, FOSB, CD34, HAAO, INPP4B, SLC26A4, CELF2, DCUN1D4, SP140L, MAPKBP1,
SREK1, SEC31A, SUPT3H, IFT88, GRM1, FAT4, DIO2, EPHA4, PKNOX2

Decreased expression (185):
PAFAH1B1, MROH9, ZNF155, FRS2, PLA2G1B, RTEL1, RAB27B, ZNF749, ADAM3A, CPA1, PNLIPRP2, ZBTB33, MSX2, ZNF157, SLC25A31, ANKRD36BP2, HTR7, MLNR, ACOXL, CCR6, CD1D, SLC52A1, OR2F2, RAD21L1, ZNF80,
MCF2L2, USP49, MAGEB3, MC2R, ZNF674, VPREB3, VHL, ZXDB, ZNF460, RAVER2, MSH4, PF4V1, USH2A, PKD2L2, AP4E1, CRYBA2, SPO11, CELA2A, PNLIP, DDC, OR2W1, WASHC4, CLCA3P, IMPG1, ABCC9,
EXOC2, EXOSC1, RS1, OPRM1, SI, ZNF234, NIN, ADCY8, BPESC1, KRT24, LGALS2, PAPOLB, IL12B, ADAM7, ZNF814, PDE6C, GPR39, ASB4, INS, TNP2, SPATA31F2P, ZNF81, IFNA5, CDY1, ZNF407,
LCOR, ZNF780B, PTH, KCNV2, IFNA8, TAS2R10, RIPOR2, MS4A1, PDE6H, DUX4L8, SIGLEC6, ADCY10, PIWIL1, FAM135A, EXT2, ADGB, MORC1, RASSF8, CCDC144A, PREP, HHLA2, CBARP, CFAP68, ITGA2B, TRPC5,
ADIPOR2, CPLX2, FADS3, DHFRP3, PNKP, FGF22, FUT8, CLEC4M, ANKRD53, GP6, SPACA1, SLC28A2, C8orf33, CACNA1C, NEK9, CA3, YEATS4, SLC27A3, HNRNPA3P1, SPICE1, MTRF1L, PAQR5, PEX5, ZNF132, DIAPH3,
CST3, CYP2C18, TAS2R16, CALCB, PTTG2, EXOC6B, TAS2R9, MYO1A, MTMR7, RFPL1, LPCAT3, MTMR8, CD36, GNAT3, TM4SF20, SCN11A, CPB1, GUCY1B2, GNG11, AGBL3, ELOA2, HOXD12, CYP3A5, ACHE, METTL22,
NABP1, EDDM3B, FAM13C, REG3A, TOP3A, SRC, ADGRV1, SMIM2, TMPRSS15, SYCE1L, KCNG1, SIX6, EDDM3A, ADAM2, MAP3K7CL, GNGT1, GCG, TMEM156, IFT140, LRP6, ZBTB7C, CRACDL, TINF2, SV2C, NRDE2,
NPC2, HERC4, GLRA3, PRDX4, CNGB1, FBXO22, PCDHGB4, GS1-600G8.3, TMPRSS2, GAS1

Gene set: BRD-K52764062
